# BRD-A22783572_Vinblastine sulfate_PC3_6.0_h_10.0_um

Organism: Homo sapiens
Source: Harmonizome dataset LINCS L1000 CMAP Signatures of Differentially Expressed Genes for Small Molecules
Set type: small molecule perturbation
Association: gene-small molecule associations by differential expression of gene following small molecule perturbation
Measurement: gene expression by L1000 assay

Increased expression (23):
- 1060P11.3
- APOC1 (apolipoprotein C1)
- BZW2 (basic leucine zipper and W2 domains 2)
- CTH (cystathionine gamma-lyase)
- DDIT4 (DNA damage inducible transcript 4)
- EPAS1 (endothelial PAS domain protein 1)
- HSPA1A (heat shock protein family A (Hsp70) member 1A)
- INSIG1 (insulin induced gene 1)
- JUN (Jun proto-oncogene, AP-1 transcription factor subunit)
- KCNK1 (potassium two pore domain channel subfamily K member 1)
- KRT14 (keratin 14)
- KRT18 (keratin 18)
- LPL (lipoprotein lipase)
- LRRFIP1 (LRR binding FLII interacting protein 1)
- NCF2 (neutrophil cytosolic factor 2)
- NELL2 (neural EGFL like 2)
- SLC7A11 (solute carrier family 7 member 11)
- SNX7 (sorting nexin 7)
- SOX9 (SRY-box transcription factor 9)
- TRD (T cell receptor delta locus)
- TRDV3 (T cell receptor delta variable 3)
- TRIB3 (tribbles pseudokinase 3)
- TRIM2 (tripartite motif containing 2)

Decreased expression (8):
- C1S (complement C1s)
- F13A1 (coagulation factor XIII A chain)
- HACD3 (3-hydroxyacyl-CoA dehydratase 3)
- HOXA10 (homeobox A10)
- HOXB7 (homeobox B7)
- NET1 (neuroepithelial cell transforming 1)
- SMAD3 (SMAD family member 3)
- VCAN (versican)
